# CPC006 H1299 6H-ag14361-25.0

Organism: Homo sapiens
Source: Enrichr library LINCS L1000 Chem Pert
Set type: genes differentially expressed after treatment with a drug or compound
Resource: https://clue.io/

Up-regulated or higher (106):
ACAA2 ACO2 ADAMTS8 AKAP13 AMDHD2 AOX1 ASB4 ASPH ATP2B1 ATP6V0E1 BCL2 BTBD7 CALHM2 CAPG CCND3 CDC14A CDC14B CENPS CLN8 CLU CMPK1 CNOT7 COPZ1 CPNE3 CPNE6
CPOX CTSS CTSZ DDX31 DPYSL4 DTNA ENDOU ENPP1 ETF1 EYA2 FAM234B FBXO21 GUF1 H2BC8 HAVCR1 HBB HLA-DRA HMOX1 HUNK HUS1 IDH3A IDH3B IFNAR1 IFT81 IGFALS
IGHM IL13RA1 IL16 IL27RA INHBE IPPK ITGA10 ITGBL1 JMJD7 JUN KAT8 KATNA1 KAZN KDM5B KIAA0894 KLHL27 LAMB4 LPAL2 LPCAT4 MFNG MIA2 MTA1 NCAPD3 NPHS1 NR2E3
NR3C1 NR4A2 NRP1 NRXN2 OGFRL1 OPRM1 OTOF P2RY14 P2RY2 P4HB PLA2G2E PLXNB2 PPFIBP2 PPIA PPP2R5B PTMA PVALB PVR RBCK1 RREB1 SFI1 SLC26A1 SYNRG SYTL2 TBC1D1
TCF21 TM4SF1 TMEM230 TMT1A UBR7 ZWINT

Down-regulated or lower (60):
AADAC, AAK1, ADGRB3, ANKRA2, AP3S2, APOC4, ART1, ASGR2, ATP2B2, ATP8B4, BABAM2, BCAN, BRCA2, BSPRY, C6orf62, CDK6, CDK7, CLEC4M, CRISP3, CRK, DHRS2, DNAJC9, EGFR, EML3, FAM222B,
FKBP4, FST, GABRR2, GNAI2, HES1, HFE, HMOX2, HNRNPH2, HSD17B12, HSPH1, IGHM, IPO13, KAZALD1, LYRM1, MAGEB2, MAPKBP1, MELK, MOK, NPBWR2, PCM1, PLS3, PLSCR2, PTK2B, RECK, RFPL2,
RPL39L, SMYD3, SQOR, SRGN, STAT5B, SYPL1, TRAPPC3, YJU2, ZNF586, ZNF862
